Gene set: NCOA3
Species: Homo sapiens
Database: Harmonizome dataset LINCS L1000 CMAP CRISPR Knockout Consensus Signatures
Description: nuclear receptor coactivator 3. The protein encoded by this gene is a nuclear receptor coactivator that interacts with nuclear hormone receptors to enhance their transcriptional activator functions. The encoded protein has histone acetyltransferase activity and recruits p300/CBP-associated factor and CREB binding protein as part of a multisubunit coactivation complex. This protein is initially found in the cytoplasm but is translocated into the nucleus upon phosphorylation. Several transcript variants encoding different isoforms have been found for this gene. In addition, a polymorphic repeat region is found in the C-terminus of the encoded protein. [provided by RefSeq, Mar 2010] (NCBI Entrez Gene Database, 8202)
Link: https://ncbi.nlm.nih.gov/gene/8202
Set type: gene perturbation
Association: gene-gene associations by differential expression of gene A following perturbation of gene B
Measurement: gene expression by L1000 assay

Increased expression (248):
HSPA1A, S100P, MT1F, CRYAB, MT1G, TSPAN8, SAT1, MT1E, H2BC12, LY96, CXCL10, IFI44L, HERC6, IFI27, HMOX1, DNAJA3, LCN2, MT1X, TRIM22, TCN1, CXCL11, MT1H, CRISP3, TSPAN1, SERPINB1,
GALNT7, SERPINB2, MT1HL1, AZGP1, TPST2, OAS2, IRS2, TARP, PLK2, GABRP, HSPA6, IFI6, FXYD3, MT2A, LTF, TUBB6, AKAP12, IFIT3, KLK10, SULT1C2, GCNT3, RSAD2, VNN1, CFB, MALL,
CEACAM1, GCH1, QDPR, AOC1, CEACAM6, IFI44, GPNMB, NIBAN1, H2AC6, TFF1, CDKN1A, IFIT1, TIPARP, ATF3, NEAT1, GADD45A, SAMD9, FKBP1B, RGS4, ADIRF, TENT5A, DNAJB2, S100A14, MAPK13, CA2,
ISG15, CTSE, KLK11, S100A12, ETHE1, PLAAT4, GNG11, KRT19, ARF4, RAB13, KLF5, SLC2A5, UBE2L6, DSC2, GPX1, PLAAT3, MICAL2, TM4SF1, ANXA1, KDELR3, RNF19B, DEPP1, USP18, MX1, ISG20,
NPY1R, MT1M, ARMCX2, RCAN1, ST6GALNAC2, CFI, NUPR1, NT5E, DEFA4, CHAC1, PLBD1, PPP1R15A, TMBIM1, POLDIP2, DDX60, DUSP5, STAT1, SQSTM1, MAGEA3, ANPEP, OAS1, TP53I3, TEX10, HK2, NXF3,
GULP1, YPEL5, GSN, TIMM9, DUSP3, RAP1B, LGALS3BP, LGALS4, CEACAM8, TRIP6, HSPB8, STK26, RTP4, DNAJB1, PRSS8, SMAGP, IFIH1, PDLIM4, RETREG2, SNCA, OPTN, KCNJ2, AKAP8, APOA1, ALDH1A1,
TNFRSF12A, NMRK1, GSDMB, RRS1, SSX1, H2BC5, SH3GLB1, RHOB, PRSS3, ARF3, ARMCX1, GSTA1, WDR45, IL1RN, RPS27L, GJA1, TLR3, BTG1, MFAP5, IL1R2, CANT1, LGALS3, RELB, ALDOB, HGD,
UCHL1, CEACAM7, PLS3, CYBRD1, CAST, MAGEA12, GYG1, MVP, MGP, CLDN7, TMEM140, MOSPD1, MGAM, MGST2, ZG16, MFSD1, UAP1, MBNL2, MSMB, PARP12, C1QA, IFI35, FOSL1, DUSP22, LGMN,
LIMK2, TOR1A, MAPK1IP1L, TRIP12, IL32, PSMG2, BEX4, FIS1, DPP4, ZNF410, KLF2, UPP1, F2RL1, SLC4A4, CHI3L1, WSB2, LXN, APOBEC3G, PPIC, CDC20, RAB21, CXCL9, KPNA4, NCOA4, CALB1,
TRIM68, AP2B1, RALBP1, KRAS, XK, TYMS, ANXA4, CHIC2, OLFM4, CNN3, MYO1C, ATG101, BTG2, NOX4, TCEAL9, APOL6, MGAT2, WARS1, ASAH1, PLA1A, ODC1, YBX3, CRCT1

Decreased expression (250):
NCOA3, SSBP2, HACD3, OLFM1, SYNGR3, LIMCH1, ITM2A, DEGS1, ARHGEF40, BPHL, AMIGO2, NTS, ADAT1, SLIT2, RPA3, MCOLN1, AQP3, TNS3, IDH2, ADCY1, CXCR4, NR2F1, FASN, MYH10, POLE2,
COQ8A, DSP, S100A7, PRKCA, RAB11FIP1, CYC1, ZNF217, TRAF5, KIF14, HLA-DQA1, LCP1, ST3GAL5, CSE1L, SFTPB, TACC1, KIF3B, COL4A3, CDKN2C, SLC39A6, CD1E, DIDO1, GPM6A, LAMA5, CDKN1C, ZMYND8,
SELENOP, NELL1, TSPAN7, MYH11, THBD, ELP1, KANK2, SCRIB, RBM26, GALNT11, NELFCD, BMP4, KDM5D, PRKDC, PRKD3, COL4A2, SHCBP1, UCKL1, EPHB2, PAPSS2, CARMIL1, CYP1B1, HMG20B, PTBP2, IL6R,
C7, SMAD6, USP7, DDHD2, MPPED2, PSMD11, SFTPA2, NCAPD3, NUP85, CDC25B, FXYD6, LRRFIP1, ZNF107, UBXN7, RRAGA, PRKCB, CALML5, BMPR1A, ZNF512B, ATP8B1, SPRED2, AKR1C2, PLXNA1, PIAS1, SEPTIN10,
CHN1, GABRE, SLC2A4RG, HNRNPA3, GGH, TUBB2A, ST3GAL1, TMEM255A, SCGB1A1, FGFR3, PDE8A, E2F8, EGLN3, GAPDH, EEF1A2, PROM1, NUP210, IGFBP4, PRKACA, ERBB4, HMGB1, ANKRD11, LMNB2, ACTB, CEMIP,
PRR11, CD36, C1QTNF3, FGFR1, PSMA7, NXN, AURKB, YWHAB, ADGRL2, FANCL, UCP2, C3, THOC2, LORICRIN, IRF8, NINL, CFD, TMEM63A, HAUS6, AKR1C1, GUSB, EP300, SCD, SPC25, HAUS2,
SERPINF1, HLTF, SLC29A1, KCNK3, MCM5, TCF7, GINS2, DCLRE1C, PHIP, CHEK2, SLC23A2, DSTN, KYNU, RAD51AP1, TREM1, MAP2K6, ID4, GINS1, ZNF331, CSNK1E, SIK1, HSDL2, MYLK, MRPL36, TOX3,
NELL2, SS18L1, CCKBR, FUBP1, RCBTB1, DZIP1, NCAPG2, GPC3, DHRS2, ATP11B, HLA-DRA, SNX1, LYZ, MBOAT7, THEM6, HIP1, TIMP3, SLC47A1, ADAM28, CSPG5, KIF11, RBL1, ANP32A, EVL, MEIS2,
PRMT3, DKFZP586I1420, NUP160, RUFY2, FBXO5, CCNE2, WDR76, NR3C1, NR2F2, NID1, ENOPH1, ZNF160, SRD5A1, NQO2, CD44, STAT3, HELZ, HELLS, PUF60, CELF1, PRELP, ADARB1, DDX3Y, DSCC1, HCRT,
RFC5, LRP4, MRPS18B, TMC6, NUTF2, NPIPB3, ABCG1, QTRT2, SNAP25, PTK2, NIPSNAP2, PRPF4, HILPDA, LAPTM4B, RAB15, QPCT, YTHDF1, FERMT2, EFNA5, BIRC5, DSN1, WT1, SLC5A6, OLR1, PRELID3B
